Organism: Homo sapiens
Source: Harmonizome dataset Tahoe Therapeutics Tahoe 100M Perturbation Atlas
Set type: drug perturbation
Association: gene-drug perturbation associations by differential expression of gene following drug perturbation
Measurement: gene expression by RNA-seq

Increased expression (100):
EGR1, CXCL8, COL6A3, PPP1R15A, MYH9, INHBA, TNFAIP3, JUN, FAT1, IER2, ZFP36, HSP90AB1, CXCL3, SERPINE1, ENO1, UBC, SQSTM1, MYO10, UBR5, HIVEP2, NFKBIA, KLF10, ALCAM, ATP13A3, TRIO,
NPM1, FNDC3B, SPAG9, ZBTB10, GADD45B, AHNAK, HNRNPA2B1, ERRFI1, PHLDA1, PLEC, KDM6B, BRD2, CD83, STC1, NEDD4L, PLOD2, SFPQ, CADM1, JAG1, SPTBN1, LAMC1, SMAD3, CXCL2, BHLHE40, FOSL1,
HDAC9, SERTAD2, IL6ST, HSP90AA1, EIF4G2, H1-0, SLC12A7, PLK2, SELE, MCL1, SLC20A1, RERE, MAFF, APP, ELL2, DEPP1, ZFP36L1, ZBTB38, SERPINE2, COL7A1, QKI, RAD21, FLNA, ROBO1, TIMP3,
PKM, AXL, HNRNPH1, HYCC1, CPEB2, LOC102724023, FBN1, RIPK4, DNAJC5, UAP1, ZFAND3, VEGFA, HNRNPU, TSC22D2, TFPI, TM4SF1, GLS2, PCBP2, MYL6, PICALM, PLAU, KLF7, AHR, MACF1, FRMD6

Decreased expression (100):
- IGFBP3 (insulin like growth factor binding protein 3)
- GAPDH (glyceraldehyde-3-phosphate dehydrogenase)
- NDRG1 (N-myc downstream regulated 1)
- SPARC (secreted protein acidic and cysteine rich)
- HSPA5 (heat shock protein family A (Hsp70) member 5)
- CDH13 (cadherin 13)
- RPL35A (ribosomal protein L35a)
- CD44 (CD44 molecule (IN blood group))
- MT2A (metallothionein 2A)
- VIM (vimentin)
- PARP14 (poly(ADP-ribose) polymerase family member 14)
- CSF1 (colony stimulating factor 1)
- RPS6 (ribosomal protein S6)
- HSP90B1 (heat shock protein 90 beta family member 1)
- FN1 (fibronectin 1)
- GBP1 (guanylate binding protein 1)
- HLA-B (major histocompatibility complex, class I, B)
- ZC3HAV1 (zinc finger CCCH-type containing, antiviral 1)
- RPS8 (ribosomal protein S8)
- FTL (ferritin light chain)
- TMSB10 (thymosin beta 10)
- ZBTB20 (zinc finger and BTB domain containing 20)
- S100A9 (S100 calcium binding protein A9)
- RSAD2 (radical S-adenosyl methionine domain containing 2)
- ACTG1 (actin gamma 1)
- TGFBI (transforming growth factor beta induced)
- EIF1 (eukaryotic translation initiation factor 1)
- SAMD9 (sterile alpha motif domain containing 9)
- FBXL7 (F-box and leucine rich repeat protein 7)
- DPYD (dihydropyrimidine dehydrogenase)
- RND3 (Rho family GTPase 3)
- ZNFX1 (zinc finger NFX1-type containing 1)
- LGALS1 (galectin 1)
- IFIT3 (interferon induced protein with tetratricopeptide repeats 3)
- TPT1 (tumor protein, translationally-controlled 1)
- GBE1 (1,4-alpha-glucan branching enzyme 1)
- EXT1 (exostosin glycosyltransferase 1)
- COL1A2 (collagen type I alpha 2 chain)
- RPLP1 (ribosomal protein lateral stalk subunit P1)
- MAP4 (microtubule associated protein 4)
- LMAN1 (lectin, mannose binding 1)
- TMEM158 (transmembrane protein 158)
- RPS19 (ribosomal protein S19)
- MT1X (metallothionein 1X)
- RRBP1 (ribosome binding protein 1)
- RPL28 (ribosomal protein L28)
- APOL6 (apolipoprotein L6)
- IFIT2 (interferon induced protein with tetratricopeptide repeats 2)
- CCL2 (C-C motif chemokine ligand 2)
- RPL8 (ribosomal protein L8)
- RPLP2 (ribosomal protein lateral stalk subunit P2)
- RPS21 (ribosomal protein S21)
- RPL34 (ribosomal protein L34)
- IFIH1 (interferon induced with helicase C domain 1)
- RPL11 (ribosomal protein L11)
- RPLP0 (ribosomal protein lateral stalk subunit P0)
- PSD3 (pleckstrin and Sec7 domain containing 3)
- NALF1 (NALCN channel auxiliary factor 1)
- GARS1 (glycyl-tRNA synthetase 1)
- MTDH (metadherin)
- RBMS3 (RNA binding motif single stranded interacting protein 3)
- SLC25A37 (solute carrier family 25 member 37)
- ARFGAP3 (ARF GTPase activating protein 3)
- FTH1 (ferritin heavy chain 1)
- RPS13 (ribosomal protein S13)
- RPS11 (ribosomal protein S11)
- RPS23 (ribosomal protein S23)
- TTC3 (tetratricopeptide repeat domain 3)
- RPS16 (ribosomal protein S16)
- RPS20 (ribosomal protein S20)
- SP100 (SP100 nuclear body protein)
- TMEM165 (transmembrane protein 165)
- RAB2A (RAB2A, member RAS oncogene family)
- LOXL2 (lysyl oxidase like 2)
- RPL12 (ribosomal protein L12)
- TRPS1 (transcriptional repressor GATA binding 1)
- RPS24 (ribosomal protein S24)
- RIGI (RNA sensor RIG-I)
- CCND1 (cyclin D1)
- TRIM56 (tripartite motif containing 56)
- GOLGA4 (golgin A4)
- RPL32 (ribosomal protein L32)
- MAML2 (mastermind like transcriptional coactivator 2)
- B2M (beta-2-microglobulin)
- COG5 (component of oligomeric golgi complex 5)
- SEC22A (SEC22 homolog A, vesicle trafficking protein)
- ATXN1 (ataxin 1)
- TAPBP (TAP binding protein)
- VDAC1 (voltage dependent anion channel 1)
- RPL37 (ribosomal protein L37)
- TRAM1 (translocation associated membrane protein 1)
- DLG1 (discs large MAGUK scaffold protein 1)
- INSIG1 (insulin induced gene 1)
- HM13 (histocompatibility minor 13)
- RPL7 (ribosomal protein L7)
- SEMA5A (semaphorin 5A)
- UBE2E2 (ubiquitin conjugating enzyme E2 E2)
- RPL30 (ribosomal protein L30)
- SLC39A14 (solute carrier family 39 member 14)
- RPS14 (ribosomal protein S14)

Gene list: Harringtonine_HS-578T
Harringtonine perturbation in HS-578T cell line (Tahoe Therapeutics)
